# ubiquinol 9962735 human GSE19627 sample 3449

Organism: Homo sapiens
Source: Enrichr library Drug Perturbations from GEO
Set type: genes differentially expressed after treatment with a drug or compound
Resource: http://www.ncbi.nlm.nih.gov/geo/

Up-regulated or higher (282):
ABRACL, ACSL1, ADAM17, ADAR, ADM, AFG2B, AHR, AKIRIN2, AKR1B1, AKR1C1, ALAS1, ALCAM, ALG2, ANKRD28, ANXA2, ANXA5, ANXA7, ARMCX3, ARPC2, ARRDC3, ARRDC4, ASF1A, ATP2B1, ATP5MK, BATF,
BCL2A1, BID, BLOC1S2, BTG2, C3AR1, C6orf62, CALM1, CCL2, CCL20, CCL3, CCL4, CCL5, CCL8, CD70, CD83, CDK6, CEBPB, CEBPD, CES1, CHI3L1, CHMP5, CLIC4, CMPK2, COX6C, COX7A2,
COXFA4, CREG1, CSTA, CSTB, CTNNB1, CXCL10, CXCL8, CYP1B1, DBI, DDIT4, DENND5A, DMXL2, DNAJA1, DPYSL2, DRAM1, DTX3L, DUSP6, DYNLT1, DYNLT3, EAF1, EI24, EIF1, EIF1B, EIF5, ELOVL7,
EPSTI1, F3, F8A1, FBXO30, FDPS, FEZ1, FRY, FTH1, FTH1P5, FTL, G0S2, GBP2, GCH1, GCLM, GLA, GSAP, GSR, H3-3B, H4C3, HCK, HIF1A, HILPDA, HINT1, HIVEP2, HLA-DRA,
HMOX1, HSD11B1, IAH1, IER5, IFI6, IFIT1, IFIT2, IFIT3, IFNGR2, IL1B, IL23A, INSIG1, ISG15, JUND, KEAP1, KLF10, KYNU, LAP3, LINC00926, LOC100505584, LOC100510649, LOC284336, LOC285628, LYN, LYRM4,
MAFB, MAFG, MAP3K4, MAP3K5, MAP3K8, MAPK6, MBD4, MCOLN2, MCTP1, ME1, MFSD2A, MIR1244-3, MIR155HG, MIR21, MRPS24, MS4A7, MSMO1, MT-ND3, MT1E, MT1F, MT1G, MT1H, MT1HL1, MT1X, MT2A,
MX1, MYD88, MYL6, NABP1, NAMPT, NAV3, NBPF10, NBPF11, NBPF14, NBPF15, NEAT1, NFKB1, NFKBIA, NFKBIZ, NINJ1, NOTCH2NLA, NPTN, NQO1, OLIG1, OSGIN1, PDCD10, PDGFA, PEA15, PFKFB3, PHACTR2,
PIK3AP1, PIM2, PIM3, PIR, PLAC8, PLAGL1, PLAUR, PLEK, PLIN2, PLSCR1, PMAIP1, PNPT1, POMP, POU2F2, PPIB, PPIF, PRDX1, PSMA1, PTGER4, PTMAP5, PTPRJ, PTX3, RAB10, RAB5IF, RAB8B,
RAP1B, RAP2C, REL, RIT1, RNF11, RPL11, RPL22, RPL26, RPL27, RPL34, RPL36, RPL39, RPL41, RPS13, RPS17, RPS20, RPS26, RPS29, RPS4X, RRM2, SAMTOR, SAT1, SDCBP, SEC22B, SEC61B,
SEC61G, SFPQ, SGK1, SGTB, SHCBP1, SKIL, SKP1, SLC2A6, SLC30A1, SLC39A8, SLC7A11, SMS, SNHG6, SNRPG, SOD1, SOD2, SPECC1L, SQSTM1, SRGN, SRP19, SRXN1, STARD3NL, STARD4, STARD7, STAT1,
STK17A, STK26, SUSD6, TALDO1, TBCA, TDP2, TENT5A, TFRC, TMA7, TMEM138, TNF, TNFAIP2, TNFAIP3, TNFAIP6, TNFAIP8, TNIP1, TPT1, TRIM16, TRIM22, TXN, TXNRD1, UAP1, UBE2E1, UNKL, UXS1,
WTAP, XAGE1B, YWHAG, ZC3H12D, ZC3HAV1, ZCCHC2, ZFAND2A

Down-regulated or lower (318):
ABHD17A, ACAT2, ACLY, ACTB, AGT, ALOX5AP, ANAPC5, ANP32B, ANXA6, APEX1, ARHGDIB, ARHGEF6, ASS1, ATP5F1A, ATP5F1B, ATP5PB, ATP6V0D1, AZU1, BEX1, BMI1, BMP8B, BRI3, BRI3BP, BSG, BTBD1,
BTF3, BZW2, C15orf61, C16orf54, CA2, CACYBP, CALM2, CANX, CAP1, CAPG, CAT, CBX3, CCND3, CCNG1, CCR2, CCT2, CCT3, CCT6A, CCT8, CD37, CD93, CDC123, CDC42EP3, CDIPT, CDK4,
CEBPA, CERS2, CFL1, CHSY1, CIAO2A, CITED2, CITED4, CLIC1, CLNS1A, CNBP, CORO1A, CSDE1, CSNK2B, CTPS1, CXCR4, DARS1, DCAF6, DDX21, DDX39A, DDX39B, DKC1, DOCK8, DUT, EEF2, EID1,
EIF2S3, EIF3CL, EIF3D, EIF3E, EIF4B, ELANE, EMB, EMP3, EPRS1, ERP29, ETFA, EVI2B, FAM107B, FAM220A, FCER1G, FCGR1BP, FDFT1, GAPDH, GARS1, GDI2, GGCT, GLO1, GLUL, GNAI2, GNAS,
GNL3, GOLGA8H, GPX1, GTF2IP1, GTF3A, GTSF1, H2AZ1, HACD3, HADHB, HDAC1, HDGF, HEBP2, HMGB2, HMGN3, HNRNPDL, HNRNPR, HOMER3, HSD17B11, HSP90AB1, HSPD1, IARS1, IARS2, IL17RA, IL6R, ILF2,
IMP3, IPO5, IRF2BP2, IRF8, IRX3, ITGB2, JTB, KDM2B, KIAA0930, LAIR1, LAPTM5, LAT2, LBR, LCP1, LDHA, LDHB, LINC00623, LINC00869, LMNB1, LMO2, LRRC47, LSM7, LTAP1, LUZP6, MAT2A,
MCEMP1, MCM2, MCM3, MDH2, MFSD1, MICAL1, MKNK2, MNDA, MRFAP1, MRPL18, MRPL3, MS4A3, MSN, MT-ND2, MT-ND4, MYADM, MYB, MYC, MYCBP2, MYO1F, NACA, NAE1, NARS1, NCOA4, NDUFS2,
NONO, NPM1, NSA2, NUCB2, NUCLEOLIN, OAZ1, OIP5-AS1, P2RY2, P4HB, PA2G4, PABPC4, PAICS, PARP1, PCMT1, PCNA, PDLIM1, PFDN2, PFN1, PGAM1, PHB2, PLP2, POLD2, POLE3, POLR2E, PPA1,
PPP1CA, PPP1CC, PRDX3, PRR13, PRTN3, PSAT1, PSMG1, PSMG2, PTDSS1, PTENP1, PTGES3, PYCARD, PYGL, QARS, RAB27A, RAC1, RACK1, RAN, RCSD1, RET, RFLNB, RGS19, RHOA, RHOXF2B, RNASET2,
RPL13A, RPL13AP6, RPL19, RPL3, RPL36AL, RPL4, RPL6, RPL7L1, RPS14P3, RPS18, RPS2, RPS25, RPS4Y1, RPS7, RPS8, RPSA, RSL1D1, RSL24D1, RTN4, RTRAF, S100A11, S100A4, S100A6, SAMHD1, SCD,
SEC11A, SELENOF, SEPHS2, SERBP1, SERPINB2, SET, SETP4, SH3KBP1, SHMT2, SINHCAF, SLBP, SLC25A1, SLC25A3, SLC25A5, SLC25A6, SMAP2, SMIM3, SNHG16, SNHG32, SNRPD1, SNX3, SOCS2, SPCS1, SRP14, SRP9,
SRSF1, SRSF2, STING1, STK24, STUB1, SUMO3, SYNCRIP, SYNE3, TASL, TAX1BP1, TKT, TKTL1, TM9SF2, TMED2, TMEM170B, TOMM20, TOP2B, TRIM28, TUBA1A, TUBA1B, TUBA1C, TUBB, UBAC2, UBE2E3, UBE2V1,
UCP2, UFC1, UHRF1, UHRF2, UNG, UQCRFS1, UQCRH, UTP18, VAMP8, VDAC1, VIM, WAC-AS1, XPOT, YWHAB, YWHAE, ZFP36L2, ZIC2, ZMPSTE24

Study: GSE19627
